Organism: Homo sapiens
Source: Enrichr library LINCS L1000 Chem Pert
Set type: genes differentially expressed after treatment with a drug or compound
Resource: https://clue.io/

Up-regulated or higher (33):
MAPKBP1, DLEC1, HIC2, METTL4, ANKRD12, B3GALT1, COMMD8, ABCA1, CASKIN2, USP14, STK38, ELK4, IL16, NPHP4, APBB2, ALDOB, CDC42EP4, DSP, KCND3, BNC2, RPAP1, CD93, CLN3, LOC100170939, FLJ42627,
MBNL2, PROS1, ADRA1A, ATP6V0E1, MAP2K4, SMC1A, PTK2B, EP300

Down-regulated or lower (7):
TUBB6 BOP1 TIMM17B CALM1 OXCT1 SATB1 SMYD3

Set: CPC013 MCF7 24H-BRD-K30715099-10.0
